# RBPJ

Organism: Homo sapiens
Source: Harmonizome dataset CM4AI KOLF21J CRISPRi Gene Perturbation Atlas
Set type: gene perturbation
Association: gene-gene perturbation associations by differential expression of gene A following perturbation of gene B
Measurement: gene expression by RNA-seq

recombination signal binding protein for immunoglobulin kappa J region. The protein encoded by this gene is a transcriptional regulator important in the Notch signaling pathway. The encoded protein acts as a repressor when not bound to Notch proteins and an activator when bound to Notch proteins. It is thought to function by recruiting chromatin remodeling complexes containing histone deacetylase or histone acetylase proteins to Notch signaling pathway genes. Several transcript variants encoding different isoforms have been found for this gene, and several pseudogenes of this gene exist on chromosome 9. [provided by RefSeq, Oct 2013] (NCBI Entrez Gene Database, 3516)

Increased expression (315):
PCDH12, DHRS9, MAPK11, HPD, TNIP3, DLX5, ICAM5, GIPC3, GBP4, TLR8, RSPO1, CNGB3, DDX43, LMNTD1, AOC3, KCNJ9, MMP3, HES5, PODN, NLRP6, KCNE4, PRG4, ZNF593OS, CIROZ, NPM2,
SPMIP11, GOLGA8R, UTS2B, CLEC7A, TSPAN13, MYO1D, SLC39A12, AMBP, GFRA3, SCG2, IRAK1, HES7, USH1G, OR52H1, OR1A1, P2RY8, FOLR1, UGT1A8, P2RY2, SCN2B, BTC, TXNDC8, SLC6A7, PGAM4, HORMAD2,
TRPC4, PIM1, BIRC7, ADAMTSL4, TPSD1, NOTUM, GUCY2D, TNFRSF9, FBXW2, OCM2, OCSTAMP, SOWAHB, MYOM2, MYCT1, ADAD1, XCL1, CLEC19A, SLC25A47, CABS1, GSTM5, PAX2, DMRTC1B, KCNE1, NFAM1, TUBB1,
OPRL1, S100A1, OR2A5, LOC124901449, CCN6, SMIM41, SEPTIN9, CCN3, ALPG, CFAP65, EIF2S3B, ALDOB, MYO5C, SCEL, HTRA4, TSTD2, FMOD, TRARG1, CALHM5, OR1R1, CD8B2, H3-7, MINDY4B, CIBAR2, GLYATL1B,
ARMH2, CPHXL, CCDC197, MAJIN, NFILZ, CFAP206, AJM1, PROX2, IQCF1, MIA, TLR6, IL5, IL6, ZIC1, ANXA10, LIX1, CCR6, CHODL, IRF5, MTNR1B, OAS1, NKX2-6, TBX3, MYOC, TMEM40,
XKR3, FAM228A, GATA4, CCDC42, PCDHGC5, NPIPB8, TAS1R1, RBM44, SASH3, CLDN24, CDKN2A, GJD4, ATP13A5, MC5R, TIGD3, LY6G6C, IL21R, GLT1D1, TPSB2, FIBIN, DRD3, DRD5, ISLR, SEC14L3, LCN8,
DUOX2, RAD51AP2, ALOX5AP, TBC1D28, FZD1, TSPAN32, APOD, PCDHGB4, FNDC1, ZNF541, POF1B, EBLN1, P2RX1, COL6A5, ZNF414, SERPINB5, SERPINB8, KCNA5, OPALIN, CLEC18B, NPY2R, ZPBP, EVI2A, GJC2, TMUB1,
CYP2D6, TCAP, CDRT15L2, KLK3, SAMD7, CALM1, ANTXRL, OCM, FGR, CLEC9A, AGAP2, GPR68, GOLGA8K, ICAM2, ADAMTS18, C4BPB, BRICD5, ANXA2R, TUBAL3, FOLH1, TRPM5, OR14A16, MLC1, CHRM1, ALLC,
PRRX1, TMEM88, PLGLB1, HHIPL2, SLC37A2, IRX4, AREG, IL33, CLEC2A, GNRHR, NOL3, MVD, GTF3A, ARHGAP18, PIGT, HEYL, DIPK1B, HECTD4, MBD6, FOXM1, HGD, DST, TSSK6, PTCD3, COL26A1,
CD248, FGF13, ZAR1L, RAI14, LHX2, ZNF543, CAPRIN2, SLC47A1, AMN, GCOM1, TMEM45B, WRAP73, UGT3A1, TUFT1, PELP1, PRAM1, IPO11, EFNA5, PLCH1, MALT1, TAF12, KIAA1191, RMP24, SVIL, PKN1,
RASGRP4, CCDC136, MASP1, ATG9A, SEMA6A, NEBL, CWC27, ZNF510, SLC5A6, CIAO2B, TACC2, CCT7, HSPA14, RADIL, PMP22, TMEM242, CASTOR1, SEMA5B, KANSL1L, SOX11, CTNND2, RPUSD1, ICOSLG, RNF10, EIPR1,
LY6E, GPC3, NAPB, KIAA2013, RASL11B, ZNF385B, TMEM158, MAP1LC3B, ZSWIM5, BASP1, CCDC102A, C2orf42, KCNG1, SLC25A38, NCOA3, MCOLN3, EFNB1, TRMT10A, CHKA, EXT1, FAM171A2, HNF4G, CYP51A1, DDIT4L, SRXN1,
CATSPERQ, PLD2, KIAA0825, LEFTY1, HS6ST2, CEMIP2, PCSK2, CST3, SPARC, FAHD2A, LIG1, KIAA0753, COG5, TNFRSF11B, CCDC102B

Decreased expression (133):
- RBPJ (recombination signal binding protein for immunoglobulin kappa J region)
- PLXDC2 (plexin domain containing 2)
- MAML1 (mastermind like transcriptional coactivator 1)
- EEF2 (eukaryotic translation elongation factor 2)
- ALYREF (Aly/REF export factor)
- SOD2 (superoxide dismutase 2)
- SHISA4 (shisa family member 4)
- NDUFA9 (NADH:ubiquinone oxidoreductase subunit A9)
- FRAT1 (FRAT regulator of Wnt signaling pathway 1)
- MAFK (MAF bZIP transcription factor K)
- POU5F1 (POU class 5 homeobox 1)
- NIFK (nucleolar protein interacting with the FHA domain of MKI67)
- SLC16A5 (solute carrier family 16 member 5)
- CMTM7 (CKLF like MARVEL transmembrane domain containing 7)
- C1orf167 (chromosome 1 open reading frame 167)
- PGGHG (protein-glucosylgalactosylhydroxylysine glucosidase)
- RHOBTB3 (Rho related BTB domain containing 3)
- PCDHB12 (protocadherin beta 12)
- PNMA8B (PNMA family member 8B)
- CLNK (cytokine dependent hematopoietic cell linker)
- ADAM20 (ADAM metallopeptidase domain 20)
- TGM1 (transglutaminase 1)
- FAM240C (family with sequence similarity 240 member C)
- FBLL1 (fibrillarin like rRNA 2'-O-methyltransferase 1)
- ZWINT (ZW10 interacting kinetochore protein)
- RASGRF1 (Ras protein specific guanine nucleotide releasing factor 1)
- PCDHB9 (protocadherin beta 9)
- TMEM236 (transmembrane protein 236)
- MFAP4 (microfibril associated protein 4)
- SUSD2 (sushi domain containing 2)
- TLR5 (toll like receptor 5)
- ABCA9 (ATP binding cassette subfamily A member 9)
- MYEOV (myeloma overexpressed)
- NECTIN4 (nectin cell adhesion molecule 4)
- ABCG4 (ATP binding cassette subfamily G member 4)
- TMEM150B (transmembrane protein 150B)
- MFSD6L (major facilitator superfamily domain containing 6 like)
- CRHR1 (corticotropin releasing hormone receptor 1)
- C1orf105 (chromosome 1 open reading frame 105)
- AKR7A3 (aldo-keto reductase family 7 member A3)
- PLA1A (phospholipase A1 member A)
- S100A14 (S100 calcium binding protein A14)
- MYL10 (myosin light chain 10)
- ESPNL (espin like)
- TALDO1 (transaldolase 1)
- PLEKHG4 (pleckstrin homology and RhoGEF domain containing G4)
- COL5A2 (collagen type V alpha 2 chain)
- PACRGL (parkin coregulated like)
- IGSF21 (immunoglobin superfamily member 21)
- PNMA2 (PNMA family member 2)
- ZNF524 (zinc finger protein 524)
- ACAN (aggrecan)
- ZEB1 (zinc finger E-box binding homeobox 1)
- TIMP2 (TIMP metallopeptidase inhibitor 2)
- TMEM229B (transmembrane protein 229B)
- SPATA18 (spermatogenesis associated 18)
- ROBO2 (roundabout guidance receptor 2)
- C1orf122 (chromosome 1 open reading frame 122)
- GFER (growth factor, augmenter of liver regeneration)
- USP4 (ubiquitin specific peptidase 4)
- MXD3 (MAX dimerization protein 3)
- CCDC110 (coiled-coil domain containing 110)
- PPP1CB (protein phosphatase 1 catalytic subunit beta)
- RAB11FIP5 (RAB11 family interacting protein 5)
- DNAJA2 (DnaJ heat shock protein family (Hsp40) member A2)
- IL27RA (interleukin 27 receptor subunit alpha)
- SYDE1 (synapse defective Rho GTPase activating protein 1)
- ZFYVE1 (zinc finger FYVE-type containing 1)
- TMEM126B (transmembrane protein 126B)
- CCSER2 (coiled-coil serine rich protein 2)
- ABCA13 (ATP binding cassette subfamily A member 13)
- MYL5 (myosin light chain 5)
- RLN1 (relaxin 1)
- SLC22A31 (solute carrier family 22 member 31)
- ANGPT4 (angiopoietin 4)
- PSMB2 (proteasome 20S subunit beta 2)
- HSPA9 (heat shock protein family A (Hsp70) member 9)
- SHANK1 (SH3 and multiple ankyrin repeat domains 1)
- CEL (carboxyl ester lipase)
- SLC2A9 (solute carrier family 2 member 9)
- CLTRN (collectrin, amino acid transport regulator)
- IL32 (interleukin 32)
- CHMP4A (charged multivesicular body protein 4A)
- ELAVL2 (ELAV like RNA binding protein 2)
- LIMK1 (LIM domain kinase 1)
- MPP7 (MAGUK p55 scaffold protein 7)
- GDI1 (GDP dissociation inhibitor 1)
- ZDHHC3 (zDHHC palmitoyltransferase 3)
- RAB3IP (RAB3A interacting protein)
- STRA6 (signaling receptor and transporter of retinol STRA6)
- MRPS21 (mitochondrial ribosomal protein S21)
- ZNF723 (zinc finger protein 723)
- NOC3L (NOC3 like DNA replication regulator)
- LONRF1 (LON peptidase N-terminal domain and ring finger 1)
- RABL6 (RAB, member RAS oncogene family like 6)
- C3orf18 (chromosome 3 open reading frame 18)
- FRRS1 (ferric chelate reductase 1)
- ZNF669 (zinc finger protein 669)
- TMEM178A (transmembrane protein 178A)
- NUP214 (nucleoporin 214)
- SEPTIN7 (septin 7)
- SLC16A2 (solute carrier family 16 member 2)
- TCTN3 (tectonic family member 3)
- DYNC1LI1 (dynein cytoplasmic 1 light intermediate chain 1)
- ID2 (inhibitor of DNA binding 2)
- GAL3ST3 (galactose-3-O-sulfotransferase 3)
- SMIM3 (small integral membrane protein 3)
- IQSEC2 (IQ motif and Sec7 domain ArfGEF 2)
- MMP19 (matrix metallopeptidase 19)
- DEMA1 (DPM1 ER membrane anchor 1)
- ANKRD53 (ankyrin repeat domain 53)
- FBXW4 (F-box and WD repeat domain containing 4)
- COA3 (cytochrome c oxidase assembly factor 3)
- TSSC4 (tumor suppressing subtransferable candidate 4)
- SYNJ2 (synaptojanin 2)
- CPNE8 (copine 8)
- EHD4 (EH domain containing 4)
- PHKG2 (phosphorylase kinase catalytic subunit gamma 2)
- LAGE3 (L antigen family member 3)
- PCLAF (PCNA clamp associated factor)
- SLC25A36 (solute carrier family 25 member 36)
- FXN (frataxin)
- PSMB6 (proteasome 20S subunit beta 6)
- MLST8 (MTOR associated protein MLST8)
- GCDH (glutaryl-CoA dehydrogenase)
- RAB27B (RAB27B, member RAS oncogene family)
- VPS26A (VPS26 retromer complex component A)
- HOOK1 (hook microtubule tethering protein 1)
- MATN3 (matrilin 3)
- TRIM46 (tripartite motif containing 46)
- NCLN (nicalin)
- PSMA6 (proteasome 20S subunit alpha 6)
- CMAS (cytidine monophosphate N-acetylneuraminic acid synthetase)
